Organism: Homo sapiens
Source: Enrichr library LINCS L1000 Chem Pert Consensus Sigs
Set type: genes differentially expressed after treatment with a drug or compound
Resource: https://maayanlab.cloud/sigcom-lincs/#/Download

Up-regulated or higher (246):
AAGAB, ABCG2, ACKR3, ACOT7, ACSS3, ADAM10, ADAMTS1, ADD3, AHCY, AHNAK2, AKR7A2, ALDH1A3, AMACR, AMMECR1, AP2M1, ARPC1A, ASS1, ATIC, ATP2B4, ATP6V1D, ATP6V1H, BAHCC1, BEX1, BEX3, BICD1,
BNC2, C1QTNF3, C2CD5, CALD1, CAP2, CARHSP1, CASP1, CBR3, CBS, CCK, CCN3, CD34, CD81, CDC14B, CDC20, CDC45, CDKN2A, CDKN2C, CHCHD7, CHEK2, CHN1, CKB, CLEC11A, CLEC7A, CLIP2,
CNPY3, CNTNAP2, COG7, COL11A1, COL1A2, COPS6, CSPG4, CSRP2, CYP27A1, DAXX, DAZAP2, DDAH1, DDR2, DDX60, DHRS2, DKK1, DMD, DNAJA3, DNAJC12, DNTT, DOK5, EIF5A, EMP2, ENPEP, ERI2,
EVC, EXOSC4, F12, FAR2, FBXO11, FBXO9, FGFR3, FLT3, FOXG1, FPGS, FXYD3, FXYD6, FZD5, GAL, GALNT12, GCAT, GHR, GLI2, GNAQ, GNG12, GPAA1, GPM6B, GPR20, GRAMD2B, GSTT1,
GTPBP2, GUCY1A1, GUCY1B1, HEPH, HEY1, HMMR, HNRNPL, HSPB8, ID4, IFI6, IFITM1, IFITM3, IFRD2, IFT27, IFT88, IMPA2, INPP5F, IPO7, ISL1, ITPKB, KCNE4, KCNJ15, KCNK12, KIAA0753, KLF2,
KLF9, KLHDC3, LACTB2, LGR5, LIMCH1, LOXL2, LRIG1, LY6E, LYPD1, MANSC1, MAP2K5, MAPK1, MATN2, MCM5, MED15, MFAP3L, MFAP4, MRPS18A, MYBPC1, NANOG, NAP1L2, NEFM, NPDC1, NPY, NR1D2,
NUPR1, OARD1, OBSL1, PALM, PAN2, PARN, PBLD, PDCD6, PDE1A, PDE9A, PDZD2, PENK, PEX6, PFKL, PFKP, PGGHG, PGLS, PHGDH, PIR, PLEKHA1, PLP1, PLXNA2, PNMA2, POLR2E, PPM1F,
PRR7, PRUNE2, PSD3, PTCH1, PUF60, RAB13, RAMP1, RANBP9, RBM34, RCAN1, RCAN2, RFXANK, RGS4, RNF167, RUNX1T1, RUVBL1, SALL2, SCAND1, SCG2, SCG5, SDF2L1, SELENBP1, SERPINI1, SHTN1, SIRT5,
SLC25A1, SLC4A4, SLC75A1, SMAD3, SNCA, SNRNP25, SPRED2, SST, STUB1, SULF1, SV2A, SYBU, TAF10, TBC1D8B, TBCC, TCTA, THAP10, TIMM22, TMEM100, TMEM47, TMOD1, TMSB15A, TMT1A, TNFAIP2, TNNT1,
TOM1L1, TOMM20, TOX, TP53BP2, TRH, TSPAN12, TSPAN7, TTC28, TWIST1, UBE2C, UBE2S, USP18, UST, UTP14A, VCAM1, WNT5A, YIPF6, ZBTB10, ZBTB20, ZIC1, ZYX

Down-regulated or lower (248):
ACKR1, ACSL1, ACSL4, ADAM17, AFF1, AGPAT5, AIM2, AKR1B1, AKR1B10, AKR1C1, AKR1C2, AKR1C3, ALB, ALDH1A1, ALOX5AP, ANXA1, ANXA5, AP3S1, APOB, APOD, APOH, AQP3, AREG, ARHGDIB, ARHGEF3,
AZGP1, BASP1, BID, BNIP3, BTG1, C1QB, CASP10, CAST, CAV2, CCN2, CCND2, CCR1, CCR2, CD163, CD27, CD36, CD48, CD52, CD53, CD55, CD74, CD86, CDC42EP3, CDK6, CDKN1A,
CEACAM1, CEACAM6, CES1, CFD, CHD7, CHEK1, CHSY1, CILP, CLC, CLDND1, CLEC2B, CLIC5, COL15A1, COX7B, COXFA4, CP, CPA3, CPB1, CPOX, CRABP2, CRK, CRYBG1, CSGALNACT1, CST3, CSTA,
CXCL10, CXCL5, CXCL9, CYP1B1, CYTIP, CYTL1, DCN, DEPTOR, DHCR24, DNAJC6, DSE, EDN3, ELK3, EPHX1, ERBB4, EVI2A, F13A1, F5, FABP4, FABP5, FAM3C, FCER1A, G0S2, GABRP, GALC,
GALNT6, GCNT1, GIMAP5, GIMAP6, GLRX, GMFG, GNAS, GOLGA8A, GPR171, HBB, HBD, HEBP2, HOXB2, IDO1, IFI16, IFNGR1, IGF1, IGFBP4, IL27RA, INHBB, INSIG1, INSR, IPO13, IRF4, ISG20,
ITGA6, ITGB1BP1, JAG1, JCHAIN, KCTD12, KCTD5, KRT14, KRT15, KRT23, KRT5, KRT7, KRT81, KYNU, LAP3, LAPTM5, LGALS3, LPIN1, LSM5, LY96, MALL, MAP7, MCUB, MMP7, MPC2, MS4A3,
MYH11, MZB1, NDUFB8, NGRN, NOTCH2, NPC1, NSDHL, NT5E, NTRK2, ORC1, PAFAH1B1, PCDH9, PDCD4, PDE4B, PDIA6, PELO, PERP, PFDN4, PLAAT1, PLAC8, PLAU, PLXNC1, PMP22, POU2AF1, PPP1R16B,
PRDX4, PRG2, PSMD5, RAB11FIP1, RAB33A, RAB38, RAC2, RDX, REXO2, RFX5, RGCC, RNASE2, RNASE3, RNASE6, RSU1, RUBCNL, RWDD1, S100A11, S100A6, S100A8, S100A9, SCD, SCGB2A2, SCPEP1, SEC14L1,
SELL, SERPINA3, SERPINA5, SERPINB9, SFRP1, SGK1, SLC30A1, SLC31A2, SLC39A8, SLC43A3, SLC6A14, SLCO3A1, SMAD7, SOX9, SPTBN1, SQLE, SRGN, SRPX, STC1, TACSTD2, TBC1D9, TBC1D9B, TCF4, TGFBR2, TGM2,
THEMIS2, TLE1, TM2D3, TM4SF1, TM4SF20, TMEM14B, TNFRSF17, TNFSF10, TPD52, TPM4, TXNDC15, TXNIP, VAMP8, VSIG4, VTCN1, VWF, WWC1, YBX1, YTHDF1, ZBED2, ZBTB16, ZEB1, ZFP36L2

Gene list: RAN-03
